Bosentan (hydrate)_A498
Homo sapiens, Harmonizome dataset Tahoe Therapeutics Tahoe 100M Perturbation Atlas

Bosentan (hydrate) perturbation in A498 cell line (Tahoe Therapeutics)

Set type: drug perturbation
Association: gene-drug perturbation associations by differential expression of gene following drug perturbation
Measurement: gene expression by RNA-seq

Increased expression (100):
CCL2, HSP90AB1, CXCL8, GPC6, KCNMA1, CSF1, MSN, CADM1, ZFP36L1, GLS2, TPM3, PTBP3, ATP13A3, UBA6, PDIA3, HSP90AA1, ZCCHC7, SERPINE1, DSTN, PLK2, PAX8, VCAM1, KTN1, KDM6A, ACTR3,
UACA, EIF4G1, SPAG9, RPL21, NRIP1, ADAM17, HNRNPDL, IBTK, HIVEP2, SET, AKT3, ADAM9, ARHGAP26, PRPF40A, TRIO, SRRM2, SBF2, BIRC3, YWHAQ, ACBD3, FAT1, KMT2E, ADAM10, WDR43, MYO1B,
HDGF, GOLGA4, MDM2, FNIP1, PHC3, VCAN, FMNL2, P3H2, HSPD1, ECPAS, HNRNPA3, LCOR, POLR2B, PCBP2, RAI14, IFI44L, DGKI, RTN4, USP34, FNDC3B, STOM, MAML2, SLMAP, RALB, PHLDA1,
TNS1, PNN, SLTM, CYLD, MIER1, CDK6, PPP1R15B, TMEM65, SLC4A7, RNPS1, SPTY2D1, BIRC6, RB1CC1, CD47, CXCL3, LUC7L3, HIPK2, MAP4K4, USP9X, TPST1, PPP1R15A, PALS2, HIVEP1, APLP2, LRRFIP2

Decreased expression (100):
- GAPDH (glyceraldehyde-3-phosphate dehydrogenase)
- HSPA5 (heat shock protein family A (Hsp70) member 5)
- FTL (ferritin light chain)
- TMSB10 (thymosin beta 10)
- HLA-B (major histocompatibility complex, class I, B)
- VIM (vimentin)
- TPT1 (tumor protein, translationally-controlled 1)
- TXNRD1 (thioredoxin reductase 1)
- RPLP1 (ribosomal protein lateral stalk subunit P1)
- EIF1 (eukaryotic translation initiation factor 1)
- HSPB1 (heat shock protein family B (small) member 1)
- RPS6 (ribosomal protein S6)
- RRBP1 (ribosome binding protein 1)
- UBC (ubiquitin C)
- ICAM1 (intercellular adhesion molecule 1)
- PTMA (prothymosin alpha)
- NAMPT (nicotinamide phosphoribosyltransferase)
- ACTG1 (actin gamma 1)
- RPL35A (ribosomal protein L35a)
- MT2A (metallothionein 2A)
- RPL28 (ribosomal protein L28)
- RPL34 (ribosomal protein L34)
- RPL8 (ribosomal protein L8)
- RPL19 (ribosomal protein L19)
- LMNA (lamin A/C)
- RPS24 (ribosomal protein S24)
- RPS4X (ribosomal protein S4 X-linked)
- RPL12 (ribosomal protein L12)
- ARL6IP1 (ARL6 interacting reticulophagy regulator 1)
- RPLP2 (ribosomal protein lateral stalk subunit P2)
- RPS5 (ribosomal protein S5)
- CALR (calreticulin)
- EIF4A1 (eukaryotic translation initiation factor 4A1)
- HSP90B1 (heat shock protein 90 beta family member 1)
- RPS19 (ribosomal protein S19)
- EXT1 (exostosin glycosyltransferase 1)
- S100A10 (S100 calcium binding protein A10)
- RPS8 (ribosomal protein S8)
- FUS (FUS DNA/RNA binding protein)
- HLA-C (major histocompatibility complex, class I, C)
- NDRG1 (N-myc downstream regulated 1)
- CHCHD2 (coiled-coil-helix-coiled-coil-helix domain containing 2)
- LOXL2 (lysyl oxidase like 2)
- RPS20 (ribosomal protein S20)
- LOC112694756 (uncharaterized LOC112694756)
- ANXA2 (annexin A2)
- FTH1 (ferritin heavy chain 1)
- RPL31 (ribosomal protein L31)
- RPS21 (ribosomal protein S21)
- RPS23 (ribosomal protein S23)
- B2M (beta-2-microglobulin)
- CAVIN1 (caveolae associated protein 1)
- RPL26 (ribosomal protein L26)
- RPS27A (ribosomal protein S27a)
- KPNB1 (karyopherin subunit beta 1)
- HMGB1 (high mobility group box 1)
- RPL38 (ribosomal protein L38)
- SLC7A11 (solute carrier family 7 member 11)
- RPS16 (ribosomal protein S16)
- COTL1 (coactosin like F-actin binding protein 1)
- RPL7A (ribosomal protein L7a)
- AP2B1 (adaptor related protein complex 2 subunit beta 1)
- RPS13 (ribosomal protein S13)
- HDLBP (high density lipoprotein binding protein)
- RPS15 (ribosomal protein S15)
- RPS11 (ribosomal protein S11)
- RPL30 (ribosomal protein L30)
- TMEM263 (transmembrane protein 263)
- G0S2 (G0/G1 switch 2)
- IRS2 (insulin receptor substrate 2)
- ANKRD11 (ankyrin repeat domain 11)
- FRMD4A (FERM domain containing 4A)
- GFPT1 (glutamine--fructose-6-phosphate transaminase 1)
- NFE2L2 (NFE2 like bZIP transcription factor 2)
- IRF2BP2 (interferon regulatory factor 2 binding protein 2)
- RPL32 (ribosomal protein L32)
- CA12 (carbonic anhydrase 12)
- ARF1 (ARF GTPase 1)
- GNAS (GNAS complex locus)
- TAX1BP1 (Tax1 binding protein 1)
- ARPC2 (actin related protein 2/3 complex subunit 2)
- ACTN4 (actinin alpha 4)
- CD44 (CD44 molecule (IN blood group))
- CTSD (cathepsin D)
- H3-3B (H3.3 histone B)
- GARS1 (glycyl-tRNA synthetase 1)
- MARCKS (myristoylated alanine rich protein kinase C substrate)
- RPL37 (ribosomal protein L37)
- RPL35 (ribosomal protein L35)
- SDC4 (syndecan 4)
- PKM (pyruvate kinase M1/2)
- PXDN (peroxidasin)
- PPIB (peptidylprolyl isomerase B)
- TLE4 (TLE family member 4, transcriptional corepressor)
- RACK1 (receptor for activated C kinase 1)
- AKR1B1 (aldo-keto reductase family 1 member B)
- MKNK2 (MAPK interacting serine/threonine kinase 2)
- SEMA4B (semaphorin 4B)
- RPLP0 (ribosomal protein lateral stalk subunit P0)
- PABPC1 (poly(A) binding protein cytoplasmic 1)
